Gene list: CPC013 PC3 6H-BRD-A90643929-10.0
Species: Homo sapiens
Database: Enrichr library LINCS L1000 Chem Pert
Set type: genes differentially expressed after treatment with a drug or compound
Resource: https://clue.io/

Up-regulated or higher (10):
- AP1S1 (adaptor related protein complex 1 subunit sigma 1)
- CLDN18 (claudin 18)
- KLHL26 (kelch like family member 26)
- KRT12 (keratin 12)
- MARS1 (methionyl-tRNA synthetase 1)
- PPP6R1 (protein phosphatase 6 regulatory subunit 1)
- PSORS1C2 (psoriasis susceptibility 1 candidate 2)
- PTGES (prostaglandin E synthase)
- RGS9 (regulator of G protein signaling 9)
- SYTL2 (synaptotagmin like 2)

Down-regulated or lower (11):
AKR1C1 ARHGAP28 BRF2 CDKN1C CEP57 H4C4 IFNA2 LPGAT1 PLCB3 RAE1 SLC1A4
